# CPC006 HEPG2 6H-px12-30.0

Organism: Homo sapiens
Source: Enrichr library LINCS L1000 Chem Pert
Set type: genes differentially expressed after treatment with a drug or compound
Resource: https://clue.io/

Up-regulated or higher (84):
ARL8B SLC5A6 NBR1 NPHP4 PDGFRA BBIP1 KCND3 BID CD84 CTSS PTN CDH3 DNAI2 MTMR7 ITGB3 HTR5A DYRK1B IFT122 ZNF783 FKBP1A DCAF11 DKK3 DPYSL3 CYP2A7 AMZ2
CARMIL1 CDK10 HNRNPH2 ZNHIT6 DPYD AKR1C3 ACTG1 EHMT1 MEIS3P1 ANKRA2 PTK2B ECEL1 C11orf71 SYNGR3 NR0B1 ERLIN1 NAXD BAZ2A INVS AASS MELK DSG2 APOE SH3BP5 BMP8A
DHRS7 ZNF79 WWOX DNASE1L1 NR0B2 PHGDH DOCK6 NRXN2 CDHR1 CDC40 RPA1 CUL5 HSPH1 G6PC2 BAP1 PAX8 BATF JPT2 ZNHIT2 NCR3 DNAH6 RNF34 CYLD CYTH1 C1orf115
WSB1 PTMA KRT5 CUL4B MISP ARHGAP12 MAP2K2 KIF5C SPAG7

Down-regulated or lower (42):
ZFAND5, GABBR2, PPIC, ATP2A2, DDX19A, CLEC16A, PTPN13, TOP2A, EID1, CRYZ, FGA, MTCL1, OXCT1, PPID, CDC14A, COPB2, ADGRB3, AOAH, CREBBP, ADCY2, PPIB, ALDH3B1, POLD4, ABHD5, CAPNS1,
DMTF1, MINDY1, GALNT10, ATP6V0C, AJAP1, BMP8B, ADCY3, DUSP3, IQCH, ATP2A3, CAPRIN1, GATA2, FEZ2, ABCE1, AP3S2, ASCL1, GRID2
